# Pyrilamine-688 mg/kg in Water-Rat-Heart-1d

Organism: Rattus norvegicus
Source: Enrichr library DrugMatrix
Set type: genes differentially expressed in rat or human cells and tissues after a compound
Resource: https://ntp.niehs.nih.gov/drugmatrix/

Up-regulated or higher (323):
Alas1, Tpt1, Jade1, Ap2m1, Pcca, Ciapin1, P4ha2, Copz1, Nedd8, Klc4, Mgp, Adprhl1, Atp5po, Prps1, Rab11a, Anpep, Anapc11, Ndufb8, Glul, Atp5pb, Ldb3, Msl3, Gclm, Ppp1ca, Uck1,
Idh3g, Tnni3, Exosc4, Fez2, Pmpca, Slpi, Nap1l4, Ldhb, Dusp11, Tmem38a, Anapc5, Fyco1, Pts, Ppfibp1, Uqcc2, Zfp219, Mtarc2, Kdelr1, Folr1, Bzw2, Sdcbp, Mmp14, Pitpnb, Abcb6, Acta1,
Ube2j2, Fmc1, Prdx1, Slc4a1ap, Psme4, Fxyd2, Ndufaf8, Per1, Psmd2, Prdx2, Mrpl17, Penk, Trim35, Ccng1, Babam2, Tmem50a, Acy1, Terf2ip, Rack1, Arl6ip5, Eif2b4, Nek7, Ndufaf3, Adh1c, Vdac2,
Arid2, Alas2, Coa5, Itm2c, Ifngr1, Ndrg4, Tsc22d1, Lrpprc, Tmem65, Fbxw5, Ndel1, Herpud1, Tmem82, Mrpl28, Dgat2, Coq7, Hspa8, Doc2g, Rps3a, Npc2, Agl, Cox7b, Psme1, Asb8, Cdc42,
Ndufa10l1, Gbe1, Itgb1bp2, Dstn, Mavs, Dync1li2, Glod5, Eif4g2, Atp5mf, Calm2, Scn7a, Ucp2, Dus1l, RGD1561181, Pnpla2, LOC685548, Cope, Clpp, Khdc4, Slc25a20, Ankrd10, C1h11orf58, Mypn, Sorbs1, Naxe,
Crym, Sparcl1, Bhlhe41, Mrpl18, Fahd2a, Gpc1, Pbld1, Atp5mc3, Ndufs7, Dcn, Bst1, Fat1, Ubqln4, Psmb3, Xirp1, Bola1, Btf3, Sesn1, Rps6, Hspb7, Rpl32, Mrpl15, Pdk4, Pyroxd2, Ctbs,
Ndufs2, Usp28, Smpd1, Pitpnm1, Rpl23, Sult1a1, Rnpep, Prph, Cd63, Luc7l2, Apoe, Nme2, Mybpc3, Txnip, Ldha, Dhrs7c, Gpihbp1, Eif5, Trim72, Csrp3, Sh3bgr, Tspan12, Lamp1, Ehd1, Tle5,
Rapgef5, Cd36, Tgm2, Ndufb7, Slc25a4, Tcp1, Abra, Trak1, Cep85, Ppp2ca, Ptcd3, Baiap2, Psmc1, Rps19, Cops4, Tnfrsf12a, Tnip1, Cox5a, Isca1, Cops9, Phldb1, Afg3l2, Ppif, Pcolce, Rpl12,
Psma2, Mcrip2, Coq3, Snrpel1, Acadl, Laptm4b, Chchd3, Uqcrc2, Rraga, Cisd3, Fhl1, Rab11fip5, Rpl10, Samm50, Sod1, Srsf5, Slc25a3, Angel2, Lurap1l, Plaat3, Hspb6, Vps4a, Pdp1, Ramp2, Ppcs,
Tmed9, Irak1, Wdr13, Fabp4, Trappc2l, Bag3, Nomo1, Tnfsf12, Pdk2, Fam76a, Vim, Rps20, Mdh2, Eci3, Dlat, Actn2, Fam98a, Cdv3l1, Npy, Npm1, Itgb1bp1, Ptp4a3, Chrac1, Hadhb, Sdhd,
Psmd4, Tbc1d22b, Ttn, Rps8, Slain2, Inha, Mtus1, Gstp1, Arhgef3, Cacna2d1, Rsl1d1, Kat2b, Cox14, Xpo7, Rps17, Mims1, Zfp36l2, Bpgm, Phb2, Tgoln2, Psmb7, Lmcd1, Tfam, Crat, Tarbp2,
Acox1, Pgp, Cpt1b, Timm23, Akr1b1, Lypla1, Rpl21, Hnrnpm, Akt1, Mat2b, Id1, Dsp, Obscn, Hbp1, Jam2, Dnajc15, Mcee, Hspb8, Spop, Pttg1ip, Ppp1cb, Anxa2, Nnt, Uqcrh, Ccdc141,
Cpt2, Jtb, Sae1, Prkar1a, Emc10, Casq1, Zdhhc16, Fh, Rheb, Hao2, Acadvl, Sptbn1, Klc2, Fgf9, Pccb, Acadm, Hikeshi, Furin, Bola3, Timm13, Eif3g, Ola1, Rps10

Down-regulated or lower (276):
Map1a, Arl8b, Tubb4b, Gabarap, Pacsin2, Tpm1, G0s2, Mpnd, Clcn1, Etfb, Brd2, Ei24, Pdk1, Kcnt1, Atp5f1d, Ccnd2, Tns1, Vdac3, Cipc, Ufl1, Ndufv2, Clta, Hk1, Casq2, Acsl1,
Egln1, Gatad2b, Rasl10b, Pecr, Mrpl53, L3mbtl2, Tigar, Vps51, Zfx, Psma4, Fblim1, Fam111a, Tardbp, Dynll1, Popdc2, Ntm, Septin4, Araf, Pacc1, Dyrk2, Tcea3, Zfp462, Sypl1, Dusp7, Rab3a,
Decr1, Lsm14a, Rufy3, Macrod1, Dnaja2, Sorbs2, Azi2, Dohh, Chpt1, Ybx3, Ltbp4, Plpp3, Cav1, Myl3, Sparc, Marcks, Sec11a, Sirt5, Mrps5, Fhl2, Golga4, Chst10, Atp1b1, LOC100910973, Egln3,
Clpx, Tpd52l2, Lias, Hcfc1r1, Mrpl41, Mlip, Zeb1, Hspe1, Rarres2, Coq10a, Lmod2, Usp5, Pln, Lamtor2, Abca1, Baat, Rab5if, Ckm, Ndufa3, Gypc, Ldhal1, Nptxr, Canx, Nfib, Idi1,
Dnaaf9, Kank1, Cidea, Isg20l1, Ube2b, Lix1l, Pacsin3, Ccdc167, Arf5, Sert1, Atp5f1a, Atp5mc1, Smad5, Dram2, Atp5mc2, Gja1, Micos10, Sdhb, Akr1a1, Cox8b, Vegfa, Tmem147, Hprt1, Plec, Ywhah,
Kmt2b, Faap24, Dcaf5, Rere, Cdk19, Arf4, Eef1b2, Pkdcc, Selenof, Tbc1d14, Hrc, LOC364802, Fyttd1, Marchf6, Col6a3, Col4a1, Spink8, Tpm4, Fth1, Cavin1, Rai14, Pcbp1, Fam162a, Kgd4, Nars2,
Pnpt1, Cnot10, Rpl6, Fundc1, Tppp3, Zswim8, Vtn, Ibsp, Slc38a2, Trim28, Pfdn1, Rpl39, Ppp1r14c, Rrad, Cul3, Rtl8a, Immt, Srsf11, Cd74, Bri3, Copb2, Auh, Mag, Ttc1, Hmgn1,
Pmp22, Uxt, Psma5, Irx4, Pabir1, Ppp1r3c, Mgat1, Tagln, Banf1, Hspa5, Rab11b, Mrpl16, Mpc1, Rbm39, Rpp14, Rpl10a, Prpsap2, Nrep, Ccdc47, Mgat3, Mrps12, Hibadh, Cxxc5, Rpsa, LOC690109,
Tacr1, Lman1, Tmed2, Ndufb11, Atp5f1c, Ppp4r1, Pgk1, Acads, Napa, Rab4a, Cisd1, Qki, Timm8a1, St3gal6, Rhot1, Bmal1, Srsf3, Tomm22, Clu, Mef2a, Fxr2, Ptpn11, Kcnk3, Lynx1, Apln,
Tagln2, Mrfap1, Pklr, Gnat3, Cstb, Tfg, Cryab, Gspt1, Hand1, Rnf114, Ddx6, Idh3a, LOC312678, Lrp1, Mylk3, Perp, Grn, Snw1, Gdi2, Echs1, Fzd5, Mrps28, Myadm, Amfr, Selenop,
Atosa, Acaa2, Ppp1r9b, Ndufb10, Vrk3, Hsbp1, Ldaf1, Esd, S100a16, Kcna2, Btbd1, Rps11, Psme2, Yae1, Sf3b2, Tsc22d4, Nudt4, Igfbp5, Mrps24, Src, Uncx, Hhatl, Lcp1, Hmga2, RT1-DMb,
Ndufb5
